# METTL13

Organism: Homo sapiens
Source: Harmonizome dataset CM4AI KOLF21J CRISPRi Gene Perturbation Atlas
Set type: gene perturbation
Association: gene-gene perturbation associations by differential expression of gene A following perturbation of gene B
Measurement: gene expression by RNA-seq

methyltransferase like 13.  (NCBI Entrez Gene Database, 51603)

Increased expression (271):
BNIP5, PLCXD3, OR14A16, FGF16, RGS8, PTPRC, RGPD3, FFAR4, MORC1, HTR3C, TBC1D21, C6, SIAH3, C9orf152, MYADML2, TAS2R3, SHBG, GPD1, IRX4, ZPLD1, KNG1, TERB1, TM4SF19, TMPRSS11F, DNASE1L2,
NUGGC, TBX15, GRXCR2, AMTN, CXorf65, SLC46A3, TNFSF10, DIRAS3, LRG1, OLIG1, TM4SF1, GJB5, CES5A, PLIN4, RFPL3, DEFB106B, STRA8, PRDM1, SLC22A7, FGF9, RNASE9, SNAI2, TPH1, DBH, NLRP13,
NPC1L1, RNF39, GJB1, BMP5, POSTN, MPL, SMIM5, CD69, ACVRL1, OCSTAMP, S100A1, S100A5, LRRC63, CLEC2A, SPEGNB, ASB11, KRT80, TMPRSS4, TMPRSS3, FOXC1, SELL, ZNF705D, FAM228A, CNTF, GATA3,
OR2T8, CCER1, GBP6, DEFB109B, SMIM43, H3C3, MYMK, MUCL3, CBY2, TBXT, ERVW-1, HAO2, GBP4, PRG3, ASIC4, NPIPB8, CD48, ZSWIM2, TEX101, ACOT4, GRXCR1, ACR, TAS2R5, INHBB, CD93,
SLC6A1, ANXA13, TMEM236, TLR1, PNPLA1, TARM1, PGLYRP2, CNTFR, SBSN, EXOC3L1, SLC12A3, RNF113B, MYH13, TPTE, SERPINA10, NGB, KAZALD1, GOLGA6C, SLC6A12, TREH, PCDHGA7, LIMCH1, AGXT2, OR52K1, MUC13,
ISLR, JAKMIP1, HOGA1, TIGIT, APOD, PCDHGB5, SHISA8, ARHGAP20, OPRK1, GP2, AQP8, CLRN1, QNG1, ISL1, THBD, CWH43, LOXHD1, IGIP, KCNA1, CASQ2, CXorf58, FKBP1C, PLA2G5, SLC18A3, GOLGA8R,
GALNTL5, TRIM7, DCT, TAPBPL, SLC36A3, TPPP2, ACSBG2, GSTA1, SPHKAP, SOSTDC1, CD27, LYPD5, MOG, B3GAT3, ADAMTS8, TRPM5, POTEJ, TSKS, SNTN, LST1, SLC8A3, TRPM8, OR11G2, CETP, GRAP2,
CHRFAM7A, A1CF, FCN3, PLA2G1B, KRTAP8-1, KCNC2, PF4V1, CHRM4, MAGEA9B, HHIPL2, NUTM2A, IFT52, TNN, ZFHX3, KIF11, SGMS1, CERT1, CENPV, SCIMP, C5, UBE2L3, DCTN6, PRKACB, C11orf68, NME4,
RHOT2, SLC26A8, PRH2, CERS3, KLLN, IL5RA, FOXA2, MIEF2, SHF, RBIS, RPN1, LIN7A, FKRP, CIPC, ZNF804A, IL1R1, LRRC36, ELMO3, CCSAP, SDK1, PSMA6, PDE6C, SIX6, FRA10AC1, BRDT,
SYCP1, PRSS36, ALDH6A1, EID3, ORC6, USP38, RSBN1L, PRP4K, ARGFX, FUT3, SCN11A, HAPLN3, GLP1R, RND1, H2AC7, SYT4, TSPAN14, TBP, BUD31, PSMG3, ADGRG2, A2ML1, UVSSA, ITPRIPL2, P2RX5,
OFD1, BDH2, ATP23, CSAD, MAPK8IP1, TMEM114, LMBRD1, ETV3, WDR26, PLIN2, ISM1, CACNA1C, ARAP1, ASS1, RTN4IP1, PLA2G12A, MTDH, GAB2, FBXL13, MRPS35, NPC1

Decreased expression (100):
RUNX3 IRF4 INCA1 ACRBP SPRR2F TRAF3IP3 ADAM21 IDO2 GABRG1 ABCA13 DYNAP ACY3 SULT6B1 MANEAL DGAT2L6 NXPH3 CABP4 ADAMTSL4-AS2 TM6SF1 CCR6 CALCA SPRR2A TBPL2 TTLL13 CST7
SPATA9 PTPN20 SERPINA5 HUS1B CALHM5 IRF2-DT EDN3 ZAN CAPN9 PNMA8B MYOF MDH2 MAP6 THBS3 NTSR1 CNOT8 GPC1 FUT4 OMD NBPF1 SLFNL1 DLG1 SPAST TTC33 ECHDC3
NPM1 CA8 NKX3-1 SLC5A8 ITLN2 ISG20L2 FAM186A STYX MROH9 WDR5B ENOSF1 RAD18 DBNDD1 RPS6KB1 NHERF2 CPN1 PCDHA10 TNFRSF18 UBE2V1 TTC16 CRIP2 PCBP3 SRSF4 MYOZ1 KCND3
DIPK1A CFL2 TGOLN2 MTERF1 TIGD7 ATP2B2 RSBN1 MIF RPS16 IK SEPTIN9 ADCY5 RAP1A DENND6A PRNP SH3BP5L H4C6 C1QL1 SNX31 PIM1 NFE2L3 WWC1 SPAG17 PIP5K1C RNF111
